Organism: Homo sapiens
Source: Harmonizome dataset LINCS L1000 CMAP Signatures of Differentially Expressed Genes for Small Molecules
Set type: small molecule perturbation
Association: gene-small molecule associations by differential expression of gene following small molecule perturbation
Measurement: gene expression by L1000 assay

Increased expression (141):
1060P11.3, ABAT, ABHD4, ACKR3, ACTN1, ADRB2, AIF1, AMPD2, ARHGEF18, ARHGEF3, BCL3, BCL6, BEX4, BHLHE41, BIRC3, BRD3OS, CCL2, CCL20, CCNG2, CD47, CD9, CDKN1A, CELF2, CEMIP2, CFB,
COL4A5, CSNK1D, CXCL1, CXCL6, CYB5A, CYFIP2, DAPK3, DHRS2, DMPK, DNAJB1, EFNA1, ELF1, EMX2, FAM110B, FAS, FGG, FOLR1, FOSL2, FTH1, GABRE, GADD45A, GBP1, GLUL, GNPDA1, H1-2,
H2AC6, H2BC21, H2BC5, HES1, HMGCS1, HMOX1, HSPA6, HSPB8, IER5, IFI27, IFITM1, IFNGR1, IGFBP3, IL32, ILK, IRF1, KCNQ1, KDM4B, KDM6A, KLF10, KLF11, KLF4, LDOC1, LGALS8, LRPAP1,
LTB, LYPD1, MAFB, MAN2B1, MARCKS, MIR22HG, MMP10, MMP7, MVP, NFKBIA, NRCAM, OPN3, OSBPL2, PDZK1IP1, PEG10, PEG3, PGC, PLK2, PLXNB2, PTPRE, PXDN, QPRT, RAB11FIP2, RALGDS, RARRES2,
RELB, RGCC, RNASE1, RNF44, RPL31, RRAGC, RSL1D1, RUNX3, SAT1, SCG5, SDCBP, SELENOP, SERPINA1, SGCE, SLC2A6, SOD2, SPINK1, SQSTM1, SST, TFE3, TIGAR, TM4SF1, TNFAIP2, TNFAIP3, TNFAIP8,
TNFRSF10B, TNFRSF21, TNIP1, TPP1, TRAF3IP2, TRIM22, UBE2Q1, UTP14A, VCAM1, VGLL4, WT1, YBX3, YPEL5, ZFP36, ZMAT3, ZNF91

Decreased expression (238):
LRRC17, GINS1, TTK, LUM, NRN1, CDC20, THBS2, MCM7, ABCA8, HOXB7, NCAPG, GRAMD1C, KIF15, ENPP2, PTTG1, CAV1, MELK, SMC4, APOD, TMPO, GRB14, AURKB, SCRG1, PRIM1, CYBA,
MTHFD2, KIF20A, MFAP3L, MALL, GARS1, ANK3, MCM4, CDK1, H2AX, TIMELESS, CDT1, TFF3, RFC3, BDH1, HAL, NCAPG2, NPR3, DNMT3B, GINS2, HAT1, IL13RA2, CDC25B, NCAPD3, TPX2, MKI67,
PRC1, SHCBP1, PLK1, LMNB1, CEP55, SMS, NEIL3, SPC25, NIBAN1, DNAJC9, FOXM1, RGS5, RACGAP1, FEN1, ITPRID2, GPM6B, GNE, GTSE1, ANP32E, FBXO5, CDC45, RFC5, NCAPH, NQO1, CDC25A,
EIF4EBP1, ADGRG6, PTGS2, NEK2, PLS3, MGP, KIF4A, PDGFRA, PCLAF, DDIT4, TUBB, BLMH, CAV2, SELENOW, CDKN3, ADI1, FANCI, OIP5, C2CD5, DTL, TSPAN13, DHTKD1, CCNA2, COL14A1, PLS1,
CENPA, CEACAM5, TOP2A, ARL6IP1, ATF5, TMSB15A, PRDX4, ALDH1A3, ETV1, H4C3, ASPM, HPGD, MSH2, TACC3, EXO1, TRMT5, SYNE2, CA12, MYH11, MCM5, SMAGP, DEPDC1, KIF11, RAD51, SHTN1,
FXYD3, BCHE, MAB21L2, SMC2, UBE2S, CENPU, HEBP2, HOXC10, CENPF, CDCA3, BLM, TROAP, CEACAM6, MATN2, CDK2, TXN, PIMREG, PPIB, PLIN1, JCHAIN, HJURP, BIRC5, RGS1, NUSAP1, PALMD,
CDH1, DUT, H2AZ2, FANCG, ZBTB20, HELLS, HOXC6, AGR2, DEPTOR, FHL1, DHFR, NDC80, RRM2, HOMER2, SFRP1, POLE2, BUB1, CIT, COL5A2, CEP15, ITPR3, SLC26A2, SPAG5, MCM3, ASF1B,
ANXA1, CENPN, UBE2C, NAT1, ZWILCH, CENPE, NFIB, NUP93, PBK, SLC25A15, STMN1, CDCA8, SYNM, AMIGO2, EZH2, HMMR, DLGAP5, CCNB2, SCCPDH, PAFAH1B3, FLG, PCK2, LEPR, ATAD2, HAPLN1,
GTPBP8, YKT6, KIF23, EMP2, UAP1, ESPL1, CENPM, KIFC1, MCM6, PSAT1, RANBP1, ADH1B, ZDHHC6, RNASEH2A, MBP, MYBL2, AGA, PSIP1, HMGB1, CDSN, GATA3, CDC6, ITGBL1, MAD2L1, SORD,
DCN, PTPRZ1, HMGB2, DDAH1, CCNE2, NTS, CALR, BRCA1, MCM10, ANP32B, CHMP4A, PTGDS, UCHL1

Set: BRD-K87909389_alvocidib_LNCAP_24_h_0.04_um
